BRD-A56020723_CA-074-Me_HA1E_24.0_h_10.0_um
Homo sapiens, Harmonizome dataset LINCS L1000 CMAP Signatures of Differentially Expressed Genes for Small Molecules

Set type: small molecule perturbation
Association: gene-small molecule associations by differential expression of gene following small molecule perturbation
Measurement: gene expression by L1000 assay

Increased expression (75):
1060P11.3, ABCA1, ABCB1, ADH1B, ADIRF, AKR1B10, AKR1C1, AKR1C2, AKR1C3, ALDH1A1, ALDH1L1, ALDH3A1, ALDH3A2, AOX1, AQP9, BCL6, C1QA, C1QB, C5AR1, CCR1, CD14, CD163, CD8A, CEBPB, CHI3L1,
CLU, CRISP3, CST7, CTSL, CYBB, CYP4F3, DAB2, DCLK1, DNAJA3, DUSP6, EPHX1, ETV5, FABP4, FAH, FCER1G, FCGR3B, FGF13, FPR1, G6PD, GCLC, GCLM, GNG11, GSAP, GSR, HMOX1,
HSPA1A, HSPA6, HSPB8, HSPH1, KYNU, ME1, NPL, NQO1, NQO2, PLBD1, PLEKHA5, PLIN2, RBP4, S100A8, S100P, SEL1L3, SLC38A1, SLC7A11, SLCO4A1, SPP1, SPRED2, TXNRD1, TYROBP, UGDH, WNT5A

Decreased expression (56):
IDH2 TMSB15A EPHA3 SULF1 NFKBIA LDLR CCDC92 AREG GADD45B ACTA2 CCL2 MDK CTSV CRIP1 GOLM1 RAB25 MARCKSL1 FST DDAH2 PFKP IGFBP3 LAMC2 BHLHE40 VPS28 ACAT2
SPAG4 PAFAH1B3 SOX4 DAG1 SLC39A4 ICAM1 COMP ISG15 LRRN3 KLF6 CYP51A1 SCD NREP HOXA10 CYTH1 HLA-B SEPTIN11 MAFF PRSS2 DHCR7 TACSTD2 NDRG1 OPTN SLC26A2 SH3YL1
CDC42 HOXA5 NEDD9 IL32 KLF10 SC5D
